# NPIPA1

Organism: Homo sapiens
Source: Harmonizome dataset CM4AI KOLF21J CRISPRi Gene Perturbation Atlas
Set type: gene perturbation
Association: gene-gene perturbation associations by differential expression of gene A following perturbation of gene B
Measurement: gene expression by RNA-seq

nuclear pore complex interacting protein family, member A1.  (NCBI Entrez Gene Database, 9284)

Increased expression (218):
PRPH, LRRC3C, TRPV3, CD6, GBP6, GPR55, CERKL, OR9Q1, ANGPTL3, BTNL8, BEST3, SLCO1C1, SERPINA10, SDR16C5, SAMD9L, MAP3K19, TF, INSL6, TYR, MYMK, OR52P1, ATP10B, MPL, ZNF835, GPR61,
BTG4, IRF2-DT, GGT6, IRF5, KLHL33, ACR, ATP13A5, CHRND, TMEM212, TAS2R38, PLVAP, ARHGDIB, OR52H1, UGT1A8, ADGB, C3orf22, OR2AJ1, RLN3, CX3CR1, DLL4, TMEM89, MISP, KRT77, SIGLEC1, CD300A,
DCAF4L2, ZNF467, HORMAD1, RIMBP2, TCHH, GJA10, LRRC52, KCNJ1, ARHGAP36, LGALS2, LIX1, FCER2, CFAP65, ANGPTL8, SPMIP10, ZNF726, ST6GALNAC1, PNLIPRP2, FFAR1, FRG2C, HTD2, G6PC1, SPATA31H1, EXOC1L, FAM240A,
ZNF606-AS1, TMA7B, LY6L, PPDPFL, PLAAT2, TMPRSS3, SMPX, C1QA, SAA4, BARX2, KCNT1, SLAMF1, TLR4, SPMIP11, MSX2, C9, IL7R, TMEM40, DOK7, MYL10, TSPAN1, SPATA22, RNF183, GDF7, PABPC1L2B,
LOC114841035, QNG1, DCSTAMP, SCGB1D2, CHRM4, PURA, PATE2, RNF224, CYP2C19, CLCA1, GCM2, GALNT15, RTN4RL1, DUOXA1, ZCCHC12, C20orf144, HCLS1, TRIM55, DCAF8L2, SERPINB12, NOX1, C18orf63, OR56A3, IL17REL, CLEC7A,
TBPL2, OR13A1, KLF1, DBX2, LIMS3, GOLGA6C, C10orf71, SLC7A4, MSLN, PPP1R3G, GALR3, GPR149, PSG8, ORM1, EPO, CD22, WFDC11, DUOX2, GJB6, OR52N4, ETV3L, VAV1, KRT27, CALR3, GGN,
FGR, SLC17A8, CHRNA6, GFRAL, SLC37A2, HES1, H2AC21, GAR1, CEP72, SLCO1B1, TRPM5, DTX2, ZNF830, CD70, SYT1, NCEH1, FAM90A1, INCA1, ETV7, ZNF404, EVA1A, H2AX, ZNF235, SLTM, VIPR1,
GPLD1, NDUFB11, RABL2A, AMPD2, TMEM43, ATXN7L3B, SETMAR, MT1F, BAHCC1, PITX2, MTCP1, DCDC1, H2AC25, NEMP1, IRF1, RPS23, MYO1E, FPR1, TCEAL8, TMEM91, KCNB1, IL23A, ITIH4, ZXDB, SS18L1,
TMEM214, RCAN1, AP3D1, SGTB, C8orf76, UFC1, KNTC1, NAP1L1, SNX7, DBNDD2, MRI1, RPL6, BOD1, KIF14, POLE3, HYPK, KLF13, WARS2

Decreased expression (119):
CALCA, ULBP3, IFIT2, LOC112694756, FOXP2, FAM151A, ACKR3, SMIM22, SPINK9, FADS6, HSPA1L, GCOM1, AOC1, CST1, PIWIL3, H3C14, CHRDL2, AMDHD1, GPRC5D, RAD9B, ACTR3C, XKR3, HAS1, PEAK3, RGPD3,
SERPINE1, SPRYD3, TEX12, RASL10A, TCP11, TMOD4, ISL2, HBZ, CCDC17, GMNC, ZNF843, GDPGP1, ZNF446, CCDC149, PPIL4, SLC22A3, SPRYD4, CRIP3, EXD1, SLC12A5, SAMD14, CLIC4, U2AF1L4, SCAMP1, CYB5B,
HID1, GSTCD, ANKRD36B, APPL2, PPME1, SFTPD, JSRP1, MTCL3, ASAH1, NFIB, EBP, CBLN1, POLR2E, TUBGCP5, NFAT5, VSTM2A, MARCHF10, PRSS36, PRAM1, FBP1, AFF1, OR2A12, HAL, RAG1, RHOXF2,
AGTRAP, CYP2A13, SNTA1, ZNF334, TALDO1, NPIPA2, DCST2, TMEM233, WFDC10B, NSA2, LOX, SERPINF2, GSG1, REC114, NELL1, ACSBG2, MED25, RABL3, PCGF2, SS18, IK, SGK1, TRIP13, SPTY2D1, KREMEN1,
CRKL, DENND2A, MNMIP1, ATMIN, ADRA2C, STAU2, SMIM14, SLC29A4, CCDC184, ARHGAP10, FBXL4, NUP98, CRYGS, SNAPC1, COPS4, CCDC148, LCAT, NDUFS1, USP43
